DGKZ
Homo sapiens, Harmonizome dataset CM4AI KOLF21J CRISPRi Gene Perturbation Atlas

diacylglycerol kinase, zeta. The protein encoded by this gene belongs to the eukaryotic diacylglycerol kinase family. It may attenuate protein kinase C activity by regulating diacylglycerol levels in intracellular signaling cascade and signal transduction. Alternative splicing occurs at this locus and multiple transcript variants encoding distinct isoforms have been identified. [provided by RefSeq, Nov 2010] (NCBI Entrez Gene Database, 8525)

Set type: gene perturbation
Association: gene-gene perturbation associations by differential expression of gene A following perturbation of gene B
Measurement: gene expression by RNA-seq

Increased expression (274):
TRH, ADGB, POSTN, PCDH8, CACNG1, ZNF556, SLC28A2, PSCA, CD68, ACVRL1, OCSTAMP, SPDYE11, ANKRD34A, OR52E8, FNDC7, PRICKLE4, NANOS3, CAMP, PPP1R9A, TSGA13, OR1A1, TM4SF5, GJB3, KCNJ9, DMRTC1B,
NFAM1, ADAT3, S100A1, RNASE6, PRSS21, EN1, NR2F2, WFDC11, DBH, CACNG3, NLRP6, SSX1, ANXA1, HEPN1, PMCH, ZNF804A, SLC22A9, C1GALT1C1L, MUC22, KRT78, DIO3, CAPS, LGALS4, LGALS2, CLCN7,
THSD1, LDHC, RTP3, TGM6, SLC5A2, SPMIP1, TAS2R60, CAPN9, PNLIPRP2, APOBEC3H, NEURL3, OR1C1, TREX2, FCMR, LTK, IL16, PCDHGC5, LTB4R2, ST6GALNAC2, ZNF726, AGA-DT, CIMAP1D, SEPTIN12, MEIOSIN, MPIG6B,
SPATA46, JAML, CCDC198, STING1, GIPC3, PCDHGA9, ABCB11, GPR84, PCDHA2, IL12RB1, LOC124901872, ZNF436, DNAI2, FPR1, HBA2, USH1G, PMPCA, TSSK4, GJA3, CLDN9, IRF4, NXPE2, LRRC73, PGLYRP2, TSPO2,
ATP2B3, S100B, PRR4, C1orf162, LDHAL6B, MEOX1, CYP2F1, TNFRSF14, RHOXF2B, GLOD5, FBXO40, TTC16, CDRT15L2, APLNR, ABCG8, TBX2, ITGB6, ARL13A, TMEM132D, TPPP2, CCDC159, B4GALNT1, VAV1, DLX3, SOSTDC1,
PGR, IL19, MRLN, VWA7, NANOGNB, RNASE11, CPSF4L, PRM1, WFDC5, CXCR5, OR9A4, HHATL, ACO2, C16orf78, HUS1B, ENTPD3, OXGR1, TAT, RRH, B2M, PCDHGB4, CTRB1, CD8A, ABCA10, SCN3A,
WNT10B, FUT5, GH2, CHRM1, SLC17A3, PATE1, GOLGA8M, RERGL, CLCA1, DMRTB1, NLRP14, RGS18, LPAR5, LAMP3, CD80, CASQ2, TCF21, ALDH3A1, CLEC7A, RGS8, PDCD1, PRSS54, NMBR, AKR7A3, DMTN,
ECM1, CHRM4, MC5R, PCDHAC2, CCNI2, B3GNT9, EQTN, ANKRD33, NACA2, STX3, ACTR3, CR2, ZNF433, THAP4, ACSL4, SCFD2, NUP160, P2RY1, MAP3K14, ZFP69B, TMCO4, AMMECR1, BMF, AGPAT3, PLAAT4,
OR14A2, ORMDL3, POLR3E, APP, CLK4, HAUS2, LYSMD2, LORICRIN, SPHKAP, B3GALT6, FLRT2, RNASET2, SHISA2, NDUFV1, CRIP2, ESYT2, NSD3, ZIC4, CSK, SEMA4B, TRAPPC11, KCNK12, SEC24C, LINC02983, KITLG,
AKAP17A, SAPCD2, SNX9, UBXN2B, MED15, MAP1LC3C, PDP1, RAB42, AUH, ZNF600, PGS1, AVEN, KCNC4, DCP2, OPRK1, C2CD4D, GALR3, CLASP1, KLHL26, LOC124902436, CTRL, CCNA1, PDZRN4, MESP1, NR1I3,
RHCE, NDUFA5, ZNF134, DPPA2, RAB3GAP1, FBXL19, DNAH14, ANKRD30BL, NANS, TRIM47, NEK8, ZNF841, ITGA6, SNW1, SNAPC2, SEPHS2, BIVM, TCFL5, PRR5L, DHDH, POMK, SYAP1, NUFIP2, RXRB

Decreased expression (121):
- ANKRD31 (ankyrin repeat domain 31)
- C19orf73 (chromosome 19 open reading frame 73)
- TRIAP1 (TP53 regulated inhibitor of apoptosis 1)
- GLYATL2 (glycine-N-acyltransferase like 2)
- SKI (SKI proto-oncogene)
- HORMAD2 (HORMA domain containing 2)
- SYNPO2L (synaptopodin 2 like)
- TARS2 (threonyl-tRNA synthetase 2, mitochondrial)
- MKX (mohawk homeobox)
- GLRA2 (glycine receptor alpha 2)
- RBP7 (retinol binding protein 7)
- ICAM1 (intercellular adhesion molecule 1)
- FAM149A (family with sequence similarity 149 member A)
- GHRL (ghrelin and obestatin prepropeptide)
- NEURL1 (neuralized E3 ubiquitin protein ligase 1)
- SGSH (N-sulfoglucosamine sulfohydrolase)
- NFE2 (nuclear factor, erythroid 2)
- FAM114A1 (family with sequence similarity 114 member A1)
- OC90 (otoconin 90)
- BAMBI (BMP and activin membrane bound inhibitor)
- AHSG (alpha 2-HS glycoprotein)
- VCX (variable charge X-linked)
- KCNE1 (potassium voltage-gated channel subfamily E regulatory subunit 1)
- UBE2V2 (ubiquitin conjugating enzyme E2 V2)
- ADAMTSL4-AS2 (ADAMTSL4 antisense RNA 2)
- REELD1 (reeler domain containing 1)
- MDFIC2 (MyoD family inhibitor domain containing 2)
- MYZAP (myocardial zonula adherens protein)
- IMPG2 (interphotoreceptor matrix proteoglycan 2)
- IL31RA (interleukin 31 receptor A)
- PCDHB10 (protocadherin beta 10)
- LOC107986837 (uncharacterized LOC107986837)
- SIX3 (SIX homeobox 3)
- SERPINA11 (serpin family A member 11)
- RAB7B (RAB7B, member RAS oncogene family)
- ZNF296 (zinc finger protein 296)
- IBSP (integrin binding sialoprotein)
- STAB1 (stabilin 1)
- SLC22A24 (solute carrier family 22 member 24)
- ADCY4 (adenylate cyclase 4)
- BTNL8 (butyrophilin like 8)
- EIF4E1B (eukaryotic translation initiation factor 4E family member 1B)
- TRIM50 (tripartite motif containing 50)
- MB (myoglobin)
- GOLGA8R (golgin A8 family member R)
- ROM1 (retinal outer segment membrane protein 1)
- PSORS1C1 (psoriasis susceptibility 1 candidate 1)
- HMGA1 (high mobility group AT-hook 1)
- TRAM1L1 (translocation associated membrane protein 1 like 1)
- WRNIP1 (WRN helicase interacting protein 1)
- ZSWIM9 (zinc finger SWIM-type containing 9)
- SGSM2 (small G protein signaling modulator 2)
- IL3RA (interleukin 3 receptor subunit alpha)
- ZNF708 (zinc finger protein 708)
- TPRG1 (tumor protein p63 regulated 1)
- WASL (WASP like actin nucleation promoting factor)
- ALKBH4 (alkB homolog 4, lysine demethylase)
- OAT (ornithine aminotransferase)
- ARL17A (ARF like GTPase 17A)
- NKAIN1 (sodium/potassium transporting ATPase interacting 1)
- ACAP2 (ArfGAP with coiled-coil, ankyrin repeat and PH domains 2)
- SNRPE (small nuclear ribonucleoprotein polypeptide E)
- SKIL (SKI like proto-oncogene)
- CLK2 (CDC like kinase 2)
- DCAF17 (DDB1 and CUL4 associated factor 17)
- METTL1 (methyltransferase 1, tRNA methylguanosine)
- CSF1 (colony stimulating factor 1)
- TTC32 (tetratricopeptide repeat domain 32)
- SLCO2A1 (solute carrier organic anion transporter family member 2A1)
- BTNL9 (butyrophilin like 9)
- CYP2C8 (cytochrome P450 family 2 subfamily C member 8)
- MNMIP1 (manchette microtubule inner protein 1)
- ELMOD3 (ELMO domain containing 3)
- EIF2B2 (eukaryotic translation initiation factor 2B subunit beta)
- PIK3R1 (phosphoinositide-3-kinase regulatory subunit 1)
- KDELR1 (KDEL endoplasmic reticulum protein retention receptor 1)
- IARS1 (isoleucyl-tRNA synthetase 1)
- TRIM52 (tripartite motif containing 52)
- LPAR6 (lysophosphatidic acid receptor 6)
- BTG2 (BTG anti-proliferation factor 2)
- ZNF205 (zinc finger protein 205)
- ABI2 (abl interactor 2)
- YWHAZ (tyrosine 3-monooxygenase/tryptophan 5-monooxygenase activation protein zeta)
- GASK1A (golgi associated kinase 1A)
- USO1 (USO1 vesicle transport factor)
- IDH3G (isocitrate dehydrogenase (NAD(+)) 3 non-catalytic subunit gamma)
- SH3RF3 (SH3 domain containing ring finger 3)
- INCENP (inner centromere protein)
- SLC27A5 (solute carrier family 27 member 5)
- MARCHF8 (membrane associated ring-CH-type finger 8)
- CYP3A5 (cytochrome P450 family 3 subfamily A member 5)
- PSTK (phosphoseryl-tRNA kinase)
- PHETA2 (PH domain containing endocytic trafficking adaptor 2)
- WDR88 (WD repeat domain 88)
- MB21D2 (Mab-21 domain containing 2)
- NUDT5 (nudix hydrolase 5)
- AARS2 (alanyl-tRNA synthetase 2, mitochondrial)
- CDX4 (caudal type homeobox 4)
- GPBP1L1 (GC-rich promoter binding protein 1 like 1)
- PRLR (prolactin receptor)
- HEMK1 (HemK methyltransferase 1, mitochondrial release factors N(5)-glutamine)
- PRCD (photoreceptor disc component)
- SET (SET nuclear proto-oncogene)
- ZNF14 (zinc finger protein 14)
- COX11 (cytochrome c oxidase copper chaperone COX11)
- SQSTM1 (sequestosome 1)
- IDI1 (isopentenyl-diphosphate delta isomerase 1)
- TMC7 (transmembrane channel like 7)
- SH3D19 (SH3 domain containing 19)
- RBIS (ribosomal biogenesis factor)
- NAA10 (N-alpha-acetyltransferase 10, NatA catalytic subunit)
- CENPVL3 (centromere protein V like 3)
- CDHR3 (cadherin related family member 3)
- TWF2 (twinfilin actin binding protein 2)
- CA12 (carbonic anhydrase 12)
- ANKEF1 (ankyrin repeat and EF-hand domain containing 1)
- MST1R (macrophage stimulating 1 receptor)
- UFD1 (ubiquitin recognition factor in ER associated degradation 1)
- LSM4 (LSM4 homolog, U6 small nuclear RNA and mRNA degradation associated)
- TOP6BL (TOP6B like initiator of meiotic double strand breaks)
- RAB17 (RAB17, member RAS oncogene family)
